Organism: Homo sapiens
Source: Harmonizome dataset CMAP Signatures of Differentially Expressed Genes for Small Molecules
Set type: small molecule perturbation
Association: gene-small molecule associations by differential expression of gene following small molecule perturbation
Measurement: gene expression by microarray

Increased expression (100):
AHNAK2, ALDOB, ANP32A-IT1, AP1S1, APOM, ARAP1, ARHGAP35, ARHGEF17, ARTN, ATP11A, ATP2A3, ATXN2L, AXIN1, BAX, BTF3P11, C22orf46P, CACNA1H, CACNG4, CARTPT, CATSPERZ, CD22, CD8A, CDK13, CELF2, CGA,
CIDEB, CLCF1, CRIP1, CTSF, DNAJC28, DSC2, EGFR, ELP6, EMID1, EPHB2, FH, FHL1, FLJ11292, FLJ22184, FRAS1, GABRG2, GABRQ, GMIP, GPER1, GPR137, HAMP, HAP1, HDAC5, HEG1, HFE,
HIRA, HOXB6, HOXC8, IFT54, IRF4, KAZN, KCTD17, KHK, LAMP1, LMO4, LTBP2, LTBP4, MAP4, MARK4, MED25, MSMB, MYL4, NCR2, NDRG2, NME5, NXPH4, OVGP1, PGBD5, PHLPP2, PIN1,
PIP5K1A, PMS2P2, PRODH, PXN, RAB6B, RAPGEFL1, S100A9, SIM2, SIX2, SLC29A2, SLC67A1-AS, SLC9A8, SLCO3A1, SPRR1A, STAB2, TBC1D8, TNFRSF21, TREX1, TSC22D4, TYMP, USB1, YIPF2, ZBTB7A, ZC2HC1C, ZNF134

Decreased expression (98):
ACAD10 ADPRM AGBL5 B3GNT3 C1orf54 CA5BP1 CCNK CCNL2 CD53 CDK20 CDKN2D CIC CNNM1 CNR2 CST6 CYP26A1 DOC2A ENTPD7 ERCC4 ERO1A FGD1 FKBP10 GAMT GFOD1 GNG4
GNG7 HSD17B11 HTR1E IKZF5 IL22 IPO8 KDM5C KEL KLF7 KLHL12 KLHL25 KLHL28 KRI1 LAMA3 LARP6 MAMLD1 MCMBP MDM4 METTL16 MGC12488 MPP3 MUC3A MUL1 NCALD NDRG1
NOD1 NPTX2 NTF3 ODAD2 OLFML2A PADI1 PARG PDCD10 PLCB3 PLCD1 PLD3 PMCH POLR1F PRMT7 RAB3IL1 RAMP1 RASSF8 RIBC2 RNASEL RUNDC3B SEMA4D SENP7 SIX1 SLC29A3 SMARCD3
SMIM14 STK16 STX1A TAF15 TAF5L TAGLN TCP10L3 TCTN2 THBS3 TICAM1 TRIM25 TTLL1 UNC119 VEZT VGF WDCP ZC3H3 ZNF124 ZNF136 ZNF34 ZNF571 ZNF574 ZNF770

Gene set: folic acid-2783
